Organism: Homo sapiens
Source: Enrichr library RNA-Seq Disease Gene and Drug Signatures from GEO
Set type: genes differentially expressed between conditions of a GEO RNA-seq study
Resource: http://www.ncbi.nlm.nih.gov/geo/

Up-regulated or higher (495):
AARS1, ABCE1, ABCF2, AC010970, ACO2, ACTB, ACTR1A, ACTR2, ADAM9, ADI1, ADIPOR1, ADSL, AHCY, AHNAK, AHSA1, AIDA, AK2, AKAP12, ANAPC5, ANXA1, ANXA7, AP1B1, AP2A1, AP2B1, AP3D1,
AP3S1, APEX1, API5, APRT, AREG, ARF1, ARF4, ARHGAP12, ARHGDIA, ARHGEF12, ARPC1A, ARPC3, ASNS, ASPH, ATF4, ATG3, ATP5F1A, ATP5F1B, ATP5MC2, ATP5PB, ATP5PD, BANF1, BAZ2A, BBX, BLTP2,
BOP1, BTBD1, BUD23, CACUL1, CALM1, CALM3, CALR, CALU, CAP1, CAPN2, CARS1, CAST, CCAR2, CCNG1, CCNI, CCT2, CCT6A, CCT7, CCT8, CCZ1, CDCP1, CDK16, CDK4, CFL1, CHMP1A,
CHP1, CLCN3, CLIC1, CLTC, CLU, CMPK1, CNN2, CNOT7, COL12A1, COLGALT1, COPA, COPB2, COPG1, COTL1, COX6A1, COX7C, COXFA4, CS, CSDE1, CSNK1A1, CTNNAL1, CTNNB1, CTNND1, CTR9, CTSB,
CYCS, CYFIP1, DAZAP1, DCBLD2, DCTN2, DDOST, DDX18, DDX21, DDX24, DDX39A, DEPDC1, DHFR, DHRS2, DICER1, DKK1, DNAJA1, DNMT1, DSG2, DSP, DYNC1H1, DYNLL1, EFR3A, EFTUD2, EIF2AK1, EIF2AK4,
EIF3B, EIF3C, EIF3D, EIF3H, EIF3I, EIF4A1, EIF4G1, EIF4G2, EIF5A, EREG, EXOC5, FAM120A, FAM3C, FAT1, FAU, FBXW5, FKBP4, FLNA, FSCN1, FTH1, FTL, GARS1, GART, GBF1, GDE1,
GHITM, GLE1, GLO1, GNA11, GNB1, GNG12, GOT2, GSPT1, GTF3A, GUK1, H1-0, H3-3A, H3-3B, HADHA, HDGF, HDLBP, HIF1AN, HK1, HLA-A, HMGA2, HNRNPA2B1, HNRNPA3, HNRNPF, HNRNPU, HSBP1,
HSF1, HSP90AB1, HSP90B1, HSPA1B, HSPA4, HSPA5, HSPB1, HSPD1, HSPH1, HUWE1, IARS1, IARS2, IFRD2, IGF2BP2, IGF2R, ILF3, IMPDH1, IMPDH2, INTS1, IPO5, IPO9, IRAK1, ITGA3, ITGB1, ITPRID2,
JPT1, KARS1, KDELR2, KIF1B, KIF1C, KIF3B, KLF6, KLHDC3, KPNA2, KPNA6, KPNB1, KRT19, LAMB3, LAMC2, LAPTM4B, LARS1, LGALS1, LIMA1, LIMK1, LMNB2, LONP1, LONP2, LRRC58, LRRC59, MAF1,
MAGEB2, MAL2, MALL, MAP1LC3B, MAP2K3, MAP4, MAP4K4, MAPRE1, MBTPS1, MCM7, MDH1, MDH2, MET, MFN2, MKI67, MKNK2, MMS19, MOB1A, MRFAP1, MRPL3, MSN, MT-CYB, MT-ND1, MT-ND2, MT-ND3,
MT-ND5, MTMR4, MTOR, MTUS1, MYL12A, MYL12B, MYL6, MYO1C, MYO5B, NACC1, NBR1, NCAPD2, NDC1, NGRN, NME1, NME1-NME2, NME2, NOMO1, NPLOC4, NRAS, NRBP1, NRDC, NSUN2, NT5E, NTSR1,
NUP155, NUP160, ODC1, P4HB, PA2G4, PABPC1, PABPC4, PAFAH1B1, PAIP2, PALLD, PAM, PANK3, PAPOLA, PARK7, PARP1, PARP4, PCK2, PDIA3, PDP1, PEA15, PFAS, PFN1, PFN2, PGAM1, PGK1,
PHB1, PITRM1, PKN1, PLEC, PLEKHB2, PLIN3, PLOD1, PLXNB2, POLD2, POLE3, POLR2E, PPIB, PPM1G, PPP1CC, PPP1R14B, PPP1R15B, PPP2CA, PRDX1, PRDX3, PRDX6, PRELID1, PRKACA, PRKACB, PRKDC, PRMT1,
PRMT5, PRPF8, PRRC2A, PSAP, PSAT1, PSMA1, PSMA2, PSMA4, PSMA7, PSMB1, PSMB2, PSMB3, PSMB4, PSMB5, PSMB6, PSMB7, PSMC1, PSMC2, PSMC5, PSMD1, PSMD11, PSMD12, PSMD13, PSMD2, PSMD3,
PSMD4, PSMD6, PSMD8, PSME3, PSMF1, RAB1B, RAB2A, RAB5C, RAD23A, RAD23B, RDX, RHOA, RHOB, RHOC, RPL11, RPL13, RPL15, RPL18A, RPL23A, RPL27, RPL27A, RPL38, RPL4, RPL41, RPL7,
RPL7L1, RPL8, RPLP0, RPLP1, RPN2, RPS14, RPS15A, RPS17, RPS2, RPS24, RPS5, RRM1, RTN4, RTRAF, RUVBL1, S100A10, S100A11, SARS1, SBF1, SCRIB, SCYL1, SCYL2, SDHB, SDHD, SEC13,
SERBP1, SERF2, SERINC3, SETD7, SF3B2, SF3B3, SFN, SFXN1, SH3GL1, SHC1, SHISA5, SHMT2, SKP1, SLC25A23, SLC25A3, SLC25A5, SLC38A2, SLC3A2, SLC4A7, SLC7A11, SLC7A5, SMC1A, SMG5, SMS, SNRNP200,
SNRPD2, SOD1, SPATS2L, SQSTM1, SRP14, SRP9, SSRP1, SSU72, ST14, STIP1, STRAP, SUMO1, SYMPK, SYNGR2, TADA3, TAF9, TAGLN2, TARS1, TCF3, TCP1, TEX261, TFRC, TIMCC, TLN1, TMBIM6,
TMED10, TMED9, TMEM167A, TMEM230, TMSB10, TNRC6A, TOMM6, TPD52L2, TPM3, TPM4, TPR, TRAP1, TUBA1A, TUBA1B, TUBA4A, TUBB4B, TUBB6, UBA1, UBB, UBC, UBE2D3, UBE2V1, UBE4A, UBQLN1, UBQLN4,
UGGT1, UHMK1, USO1, VAMP3, VARS1, VDAC1, WBP11, WDR82, WNK1, XPO5, XPO6, XRCC5, YARS1, YBX1, YBX3, YWHAB, YWHAE, YWHAH, YWHAQ, YWHAZ

Down-regulated or lower (497):
ABCC4, ABHD10, ABL1, ACLY, ACOT7, ACTG1, ACTN4, ADAR, ADNP, AFAP1, AGFG1, AGO2, AHR, AK4, ALDH1A3, ALDH7A1, ALDOA, ANKHD1-EIF4EBP3, ANKRD27, ANO1, ANXA2, ANXA3, ANXA5, AP1M1, AP2M1,
APP, ARF6, ARHGAP29, ARID1A, ARL6IP1, ARPC2, ARPC4, ASAP1, ATN1, ATP11A, ATP13A3, ATP1A1, ATP1A3, ATP2A2, ATP6V1E1, ATXN10, AZIN1, B4GALT5, BAHD1, BCAP31, BLOC1S6, BNIP3, BRD2, BRI3BP, CALM2,
CANX, CAPNS1, CAPZB, CASP2, CAV1, CBFB, CBX1, CBX5, CBX6, CCDC6, CCDC93, CCNA2, CCNB1, CCNB2, CCNC, CCND1, CCNT1, CD44, CD81, CD9, CDC27, CDC42, CDC42SE2, CDC50A, CDC6,
CDH1, CDH3, CDK1, CDK2AP1, CDV3, CENPV, CERS6, CHEK1, CHERP, CHSY1, CKB, CLDN4, CLDN7, CLIC4, CMTM4, CNNM2, CNOT6, CPOX, CPSF6, CRABP2, CRIM1, CRYBG1, CSNK2A2, CTDSP2, CTDSPL2,
CXADR, CXCL16, CYB5B, CYB5R3, CYP24A1, CYP51A1, DAG1, DAZAP2, DCAF7, DCP2, DCTN4, DDAH1, DDB1, DDIT4, DDX46, DERL1, DESI2, DHCR24, DHRS3, DHX9, DLG1, DLG5, DNAJB1, DNAJC3, DNMBP,
DPYSL3, DSC2, DST, DVL2, DYNLL2, DYRK2, E2F3, EEF1A1, EEF1A2, EEF1B2, EEF2, EFHD2, EIF1AX, EIF2S1, EIF2S3, EIF3A, EIF3L, EIF4A2, EIF4B, EIF4H, EIF5, ELF3, ELK3, ENO1, ENTREP3,
EP400, EPCAM, EPRS1, EPS8, ERI1, ERMP1, ERRFI1, ESYT2, ETV5, EXOC7, EZR, FAM168B, FASN, FDFT1, FEN1, FKBP5, FOXP4, FUS, FUT8, G3BP1, G3BP2, GANAB, GAPDH, GCSH, GDA,
GLUL, GNAQ, GNPDA1, GNPTAB, GPBP1L1, GPI, GRPEL2, GRSF1, GTSE1, GYS1, HAS3, HEXIM1, HGS, HINT1, HIPK3, HMGA1, HMGB1, HMGB2, HMGCR, HNRNPA1, HNRNPAB, HNRNPH1, HNRNPL, HP1BP3, HSD17B12,
HSPA8, HYOU1, ID1, IDE, IER5L, IFITM3, IGFBP2, IRF2BPL, ITGB4, ITPK1, JADE2, JUP, KANK1, KBTBD6, KCNN4, KDM5B, KHSRP, KIAA1671, KITLG, KLHL21, KLK6, KRR1, KRT18, LAMB1, LASP1,
LDHA, LDHB, LMNB1, LRPPRC, LRRC75A, LRRC8A, LZTS2, MAK16, MAPKAPK2, MARK2, MBNL1, MBNL2, MBP, MBTD1, MCL1, MCM3, MDK, MDM2, MED13L, METTL9, MEX3C, MGST1, MMADHC, MPRIP, MRPL9,
MT-ATP6, MT-CO1, MT-CO3, MT-ND4, MT-ND6, MTAP, MTATP6P1, MTHFD2, MTPN, MTRNR2L1, MTRNR2L12, MTSS2, MYBBP1A, MYH9, MYO1D, MYOF, NAA50, NBN, NCBP2, NFAT5, NFIB, NFIX, NIPA1, NIPSNAP2, NOLC1,
NOTCH2, NPC2, NPM1, NQO1, NR2F1, NSF, NUCKS1, NUCLEOLIN, NUP188, NUP50, NUSAP1, OAZ1, OCIAD1, OGFRL1, OSBPL8, OSMR, P4HA1, PAK4, PALM2AKAP2, PCCB, PCDH7, PCSK9, PCYOX1, PDCL, PDPR,
PEG10, PFKP, PGRMC1, PHKA1, PHLDB2, PKM, PKN2, PLAGL2, PLAU, PLCD3, PM20D2, PODXL, POLDIP2, POM121, POM121C, POU2F1, PPDPF, PPIA, PPTC7, PRC1, PRF1, PRKAR1A, PRPS1, PRRC2C, PTGFRN,
PTK2, PTMA, PTMAP5, PTP4A2, PTPA, PTPN3, PTPRJ, PTTG1IP, PUM1, RAB6A, RAB7A, RABGGTB, RAC3, RACGAP1, RAD21, RAN, RASSF3, RBBP4, RBM3, RBMX, RBPJ, RCC2, RCN1, RFC5, RFX7,
RNF11, RNF139, RNF4, RPL10, RPL10A, RPL12, RPL13A, RPL14, RPL22, RPL23, RPL3, RPN1, RPRD1A, RPS12, RPS16, RPS23, RPS28, RPS3A, RPS4X, RPS6, RPS8, RRM2, RRP1B, S100A14, S100A4,
S100A6, SARNP, SAT1, SAV1, SCAMP1, SCD, SDCBP, SEC22B, SEC61A1, SEH1L, SEPHS1, SET, SF3B1, SHTN1, SKI, SLC16A1, SLC16A3, SLC1A3, SLC25A1, SLC25A39, SLC25A6, SLC29A1, SLC2A1, SLC35E1, SLC7A1,
SLC7A2, SLF2, SMAD2, SMAD3, SMAD4, SMARCD2, SMC5, SMIM3, SMN2, SND1, SNX5, SOX4, SOX9, SPINT2, SPOPL, SPRY4, SPTLC1, SQLE, SRF, SRM, SRPK1, SRRM2, SRSF3, SRSF7, SRSF9,
SSR1, STMN3, STT3B, STX10, SWAP70, SYNCRIP, TCF12, TCF25, TESC, TFG, TGM2, THRAP3, TIAL1, TIMP2, TK1, TKT, TM4SF18, TMEM109, TMEM123, TMPO, TMX1, TNPO1, TNS3, TNS4, TOB1,
TOB2, TOMM20, TOP2A, TPI1, TPM2, TPX2, TRIM25, TRIM28, TRIM59, TRIOBP, TRMT112, TSC22D1, TSLIG3B, TSPAN14, TUBA1C, TUBB, TXNRD1, TYMS, UBE2K, UBE2L3, UBFD1, UHRF1, UNG, UQCRC1, USP1,
USP36, VANGL1, VCP, VDAC3, VSNL1, WBP2, WDR1, WEE1, WSB2, WTAP, WWTR1, XPO4, XPOT, YLPM1, YTHDF1, YWHAG, ZBTB20, ZFR, ZMPSTE24, ZMYM4, ZNF395, ZNF704

Gene list: RGS18 HCT116 knockdown GSE56788
Study: GSE56788
